Organism: Homo sapiens
Source: Harmonizome dataset NIBR DRUG-seq U2OS MoA Box Gene Expression Profiles
Set type: drug perturbation
Association: gene-drug perturbation associations by differential expression of gene following drug perturbation
Measurement: gene expression by RNA-seq

Increased expression (1):
- TIMM8B (translocase of inner mitochondrial membrane 8 homolog B)

Set: AA-22-SF72_10uM
Dose=10uM, Jnj-38877605, c-Met) Inhibitors;Inhibitors of Signal Transduction Pathways;HGFR (MET targeting MET (Novartis, 46911863)
Link: https://pubchem.ncbi.nlm.nih.gov/compound/46911863
